Gene set: FAM156B
Organism: Homo sapiens
Source: Harmonizome dataset CM4AI KOLF21J CRISPRi Gene Perturbation Atlas
Set type: gene perturbation
Association: gene-gene perturbation associations by differential expression of gene A following perturbation of gene B
Measurement: gene expression by RNA-seq
family with sequence similarity 156, member B.  (NCBI Entrez Gene Database, 727866)

Increased expression (745):
ELOVL4, PHYHD1, LLGL1, LARP6, PXDNL, SLC41A2, ATP6V1E2, GFOD1, ZNF385A, PAQR4, PLEKHM1, SLC22A17, LGMN, ADM2, CHDH, GRIN2D, IFNGR1, LIMCH1, ARHGAP25, GDF5, NPHP4, FAM217B, LRCH4, AVPI1, SFR1,
FEZF1, AMZ1, RNF40, PTGR2, SKAP1, GEM, COPS5, APBB1, YTHDF1, ANKZF1, GADD45A, PTPN21, CCDC122, NRBF2, F8A1, RNF19B, TSC2, STEAP3, MIMS1, GIT2, BYSL, ASNSD1, POLD4, ZBTB4, ETHE1,
VEGFA, ANK1, RFX8, RHOF, NR3C2, TENT4A, ST14, CHRDL1, ZZEF1, TCTN3, NKD1, CADM4, INTS1, SURF2, ENPP5, AGBL4, ATP11B, SNX12, ECT2L, PIGC, M1AP, INPPL1, FN3K, SH3BP5L, SLC16A7,
SCGB2B2, CACNA1H, CACNA1E, SMARCD3, ALOX12, CELF4, C1orf115, NOD1, CASP6, SNX15, PKD1L3, OSGIN2, TTC21A, GRB7, ZNF669, ZBTB47, ANKEF1, MOCS2, FAM131A, NME9, CD200R1L, ADM, GSTM4, SYCP2L, PRMT9,
DUSP19, MBLAC1, NUDT8, ICAM1, CAB39L, CCDC71L, CFAP58, HIC2, ZNF264, MZF1, SP8, ATP1A3, DPYSL4, RSPH3, LGALS8, WRAP53, MPI, CDK5R1, SERHL2, SMTN, SGK2, PXK, PDE8B, ACADS, KAT2B,
ZC2HC1C, ADAMTS18, ALDH1A2, METTL18, SHKBP1, FAM81A, DGKQ, LMBRD2, DIO2, ZNF154, ATF5, BSN, TSC22D3, TSC22D2, TNFAIP1, RFTN1, D2HGDH, ZNF181, NPRL2, SNAP29, TOB1, FABP6, CHTF18, ZNF615, ARRDC4,
NMNAT1, SLC43A2, MRO, GPR108, LRRIQ1, GNG11, YY2, ATP8B2, AOX1, GLIS1, PARP10, MOGAT1, RAB26, TCL1B, ADCK2, RFXANK, ZSCAN31, SLC68A1, PPP1R17, ACYP1, ACYP2, TMPRSS5, TMPRSS7, MLX, ELOVL1,
HEY2, MTF1, ZNF224, ADGRG6, GCK, ASB7, RDH5, SOAT1, PDIK1L, ANKRD13A, UNC80, ZBTB21, ANKRA2, ALOX5, HTR3E, ABR, TEP1, CCHCR1, MFSD1, XKR5, PIP5K1C, CC2D1B, ZNF526, RUBCNL, BRD3OS,
TRMT9B, PHETA2, DEUP1, LRMDA, H4C4, H4C8, H3C6, LINC02762, LOC107985101, LIAT1, VMA22, SEPTIN8, FAAP100, FAAP24, AK7, TUBGCP6, ST6GALNAC4, YPEL3, ALDOC, HAO2, ACAP3, CYRIA, NIBAN3, MYORG, MIGA2,
TSPOAP1, PGGHG, CIRSR, ADGRE5, FRMD3, TAS2R30, SPDYE2, ZNF174, SOX21, CTBS, LIPE, TM6SF1, SLC4A11, LRFN4, PCDHB15, COX6B2, RHOBTB2, SCARA3, RNF157, GJA5, FBXL8, AKAP14, SLC6A9, NECAB2, ZNF747,
CSRP1, MVP, ZNF14, P3H3, PLEKHA2, PLEKHG1, RIT2, ATP6V0E2, LRP10, SCN4A, CLIP3, SLC9A5, SLC9A6, CFAP46, FAS, COG2, SCN7A, SEMA3D, PRR15, SLC12A1, HSF2BP, SOCS2, ARHGAP18, TOE1, PDE1C,
ZNF776, IL27RA, ANXA10, CD79B, LRRC8C, ATP12A, TMEM238, PRSS12, IL17RB, GGACT, S1PR5, PRKCQ, ZNF574, FAM171A2, NHLRC1, PNPLA6, SELENBP1, ADCY10, FCHSD1, TTYH2, LAD1, HOGA1, RILPL2, DIABLO, LRRC37A3,
GPC1, CA5A, PRH1, TFAP2E, EED, RBM24, RNF208, DUSP26, TSPYL4, C8orf58, NFKBIE, POMT2, CLK3, TMEM52, RABL3, TRIM21, HLA-F, PCDHGB7, TBCC, EXD2, HES1, ZNF417, ACTN2, CLK4, CNBD1,
HSPB2, HSPB8, KCTD12, WDR19, GLDN, ZNF384, CGRRF1, MATN2, DCLK3, SCFD2, PCDHGA1, APBB1IP, TBC1D10B, RSPH10B2, ZFPL1, UBL3, HTR1A, SDE2, ERMAP, TMEM201, POLR3H, SCN11A, AFAP1L1, BCL2L2, MCAM,
RARB, EFCAB7, KCNN1, CLIC6, TLL2, SPRED3, ABCG1, CHRNA3, FAM111A, NAIF1, SULF1, RHEBL1, KLK13, KIAA0753, EMILIN3, GP6, ACSF3, TUBA8, SLC13A5, SNCG, ZNF628, WFDC3, TULP2, ITGA2B, SLC19A3,
RSPH9, ALG12, EPPK1, SAP30, COL5A2, DLEC1, ZNF736, HLA-DQB1, MYOZ1, C2orf81, RGS7BP, TRAM1L1, CKAP2L, DNAH1, B3GAT1, DGAT2, NMRK1, TRAPPC6B, OR14A16, CDADC1, KCTD5, SYS1, FAM114A2, NPM2, PGM5,
RAB33B, ZFP37, CDC42EP5, ZNF394, MSH4, KCNK13, SIDT2, NPAS1, CPEB1, GJC3, SLC5A5, PLXND1, SGMS2, NLRP12, FBXO45, OLFM1, RFX1, FSD1L, SHROOM4, ZNF627, SLITRK5, LPCAT1, RAD23A, TSEN54, USP42,
TERT, IRGQ, APOLTP, HIGD2A, SYF2, CYB5A, HABP4, EEA1, ENTPD1, FANCF, NDRG3, DNMT3B, PGCKA1, GOLGA3, SLC33A2, OGFR, KDELR2, RSBN1, MAP2K5-DT, KRI1, ADGRA3, ELOF1, DDX59, KCNMB2, VPS51,
CREG1, TMEM230, TERF2IP, UCHL1, UBXN8, TCF4, CLEC2D, MRPL1, DHX33, NUDCD3, EIF3D, HARS2, ATP5ME, GPBP1L1, ZNF211, NCOA6, ARL6IP4, AURKA, DIPK1B, METTL8, USP48, SLC39A11, ADAMTS8, MAN1C1, LEMD2,
TBC1D23, ABHD3, DDX39B, YKT6, BEND6, TMEM150C, HPS5, ABCB10, B4GALNT4, KNL1, RAB3B, ZNF362, INAVA, CCDC148, SH3GL3, SEMA4C, MAPKAPK2, DDHD1, NUP107, PTPN14, CXADR, EEF1A1, CLU, PDAP1, SLC25A39,
PARP14, SAE1, ACOT7, MTREX, REEP3, MAPK1, MRPL43, CNN3, CS, TMCC1, SLCO5A1, TMEM41B, LRR1, MOGS, FKBP10, NFKBIZ, ZNF213, ZEB1, HDDC3, NFKB2, NKAPD1, SH3BP2, PATL2, MTFR1L, BEND3,
SPIN2A, MACIR, RALGDS, MBD6, PLCD3, ACOT9, C8orf88, IDH3G, RDH14, MFAP3, SOX3, SOX9, LRPAP1, FKBP2, ZNF16, QSOX2, TMEM243, SEMA6C, MAP2K7, MBOAT1, ING2, CDH8, IFT52, ZNF583, RBP7,
SNX10, CAMSAP3, EGLN2, GTF2H1, PSMG2, ERICH1, LHFPL6, GPC3, STMN1, RSRC2, DAD1, NME3, TM7SF3, RPA2, RABGGTB, ARL5B, ACVR1B, HDHD5, MCM2, C6orf62, MESD, RAB31, DDX21, TP53, ATG4C,
CLASP2, CDC26, SPRYD7, NOMO1, VGLL3, MRPS22, C9orf72, ZNF235, ZNF184, OGN, CC2D1A, PJA1, WIPF1, ACER2, SMIM8, INTS12, SLC25A53, SMIM15, G6PD, KLC4, ZNF226, KANK2, ERG, BCL2L14, PHC2,
ARHGEF19, EXOSC4, FRRS1L, GON7, IFT38, FOSL1, NPW, RNF123, SPSB2, COL4A4, SNX33, DPM3, PCDHA9, F11, ZNF852, NDST2, SOWAHC, COL5A3, CEP162, SPHK2, NKX1-2, B4GAT1-DT, ATG2A, ZNHIT3, SUMO3,
NCAPD2, SNTG2, CAPNS1, CFAP97, VTI1B, YLPM1, DYNC2I2, KCNMB4, UQCC5, APEX1, COPA, TUFM, PNRC2, GATAD2B, TUNAR, STOML2, PPIB, SF3B3, CENATAC, EMG1, CIAO1, RPS9, RPL29, LSM5, COA3,
PSMC3, PITPNA, TMEM182, SLC19A2, LCK, SFXN1, RPS29, SMYD5, YTHDC2, ZNF248, AEBP2, MORF4L1, NT5DC2, VRK2, ZNF587, CRYBG1, FBXO17, EML2, RPL12, CEBPZOS, WDR6, TIMM44, TJP1, RALGAPA2, HSDL2,
SMAD4, HS3ST3A1, S100PBP, MAP3K4, DOCK3, RPS27, CHURC1, AAK1, RPL37A, GEMIN2, ZFYVE28, NEB, ENO2, ZNF785, NSUN2, TBCE, DDB1, CCSER1, SCHIP1, NEDD8, ZCCHC9, PREPL, PGLS, PRMT7, PPP2R2B,
STARD7, ZNF625, CDC37, LANCL1, CYP2S1, EXOC4, NUP62, EI24, WDR82, WDR3, ATPAF1, RPGR, TMEM63A, RAB35, ZBED4, RPS3A, FLNB, RPSA, DCP2, TIAM2, WDR7, TAOK1, ILK, SLC1A5, MAP1B,
KDM5A, BCKDHA, BBIP1, DEGS1, TRAPPC12, FAU, ZKSCAN8, PSMB9, MRPL54, MYO1B, IARS2, NKTR, SLC25A36, SECISBP2, POM121, ATR, PAPSS2, HMOX2, SMAP1, CCDC136

Decreased expression (1000):
CCNF, CCDC85B, ZDHHC5, SERGEF, ITPR1, CFAP68, FKBP15, TSPAN17, THRB, IFI30, DCDC2C, ACY1, CLUH, TBC1D9B, NMT2, TBC1D15, FAM50A, EDA2R, DENND4A, GLYATL1, JMJD8, SETMAR, PIP4K2C, ZNF654, SLC51A,
OSTF1, ZNF317, GEMIN6, NOL12, POLG, ECHDC2, HSPBAP1, BRPF1, RASSF4, PMVK, TIMM8A, CPSF1, ZNF354B, SREBF1, FRRS1, COX18, FBXO7, ZNF48, KATNB1, C1orf52, AGTRAP, ARHGEF40, PIGM, SPDYE3, KLF16,
ZDHHC15, MLLT1, TRIM66, BBS4, PRKCG, SPRTN, CRACR2B, DGCR6L, CARF, SELENOT, COQ8A, GRAMD2B, NTAQ1, SLC66A3, MRPS17, GPATCH2, TNFRSF21, MRPS14, CITED2, GSK3A, CGN, GRIN2A, NDUFA6, NUDT4, SMARCD2,
ERI1, CLDN10, ERI3, SMIM19, CHEK2, NR5A2, FXN, ASAP3, TMF1, AUNIP, MAP2K5, KSR1, DMKN, ZNF33B, ART1, CFI, RFPL4AL1, TMEM200B, KRTAP2-4, FBXL14, MSMB, EIF4E1B, GOLGA8M, GOLGA8O, CT45A5,
BTG2, SLC18A1, ZNF837, SLC17A4, TMEM255A, SYT5, SMPD1, KRTAP1-4, AGXT, OR6V1, CNR1, HPGDS, CPN2, CDC42EP1, TBKBP1, IL21, IL20, IL24, ESPNL, KCNA4, BHMT, OR8J1, REG1A, MRGPRD, SERPINB8,
SERPINB4, SERPINB7, SPRYD4, SPATA12, SPATA18, HFE, GLIPR1, POU4F1, POU4F2, ERVV-1, TMEM252, LMAN1L, TSPAN19, SCGB1C1, MMAA, INSL5, DEFB135, DEFB136, KRTAP10-7, KRTAP10-2, SLC25A35, IGSF10, GPC2, ANKDD1B, ORM1,
NXF2B, ALDH3A1, HMGB4, CALY, TRIM9, TRIM7, DCT, CDH24, FLRT1, QRFP, PDHA2, PSG5, SLC38A5, SOSTDC1, HOXA9, TRABD2B, CTSE, CTSS, PENK, TMEM37, TMEM31, OTOP1, XIRP2, VWF, RNF207,
PLA2G12B, GDPD4, CHST13, SMIM17, SMIM18, RASL11B, TAPBPL, BBOX1, SLC4A5, USP35, TAAR9, DNLZ, SPEF2, CTXN2, HERC6, PLEKHF1, ANKMY1, SAMD9, OR4K13, LRRC18, FAHD2B, ZNF843, RHBDL1, ZNF337, KRTAP17-1,
ZFP91, FBXO43, FBXO48, THBD, SCARF1, RGCC, PCDH10, PCDH19, CHI3L2, TEKT3, TEKT4, LOC102723971, IL1B, KRT6A, MROH7, MS4A1, VWA7, ISLR, OR2F1, CCL15, CCL17, CCL18, CCL19, MUC16, CCDC181,
CCDC182, P2RY10, SHISA4, WNT7B, FOXE1, XK, TECPR1, COQ5, PCDHGA8, CAGE1, NDNF, HSD17B2, CBX7, APOC4, CDH10, MEFV, NPHS2, BAIAP2L2, TNNI3K, SLC11A1, SPATA2, HKDC1, CYP4F22, SPINK9, CIPC,
TDRD12, NPBWR2, SLC6A14, CALHM2, ADAM8, OLFML1, GOLGA6D, WFDC1, SLC32A1, KAZALD1, RNASE11, KLF4, KLF1, POU1F1, HDGFL1, NODAL, PTPRCAP, BPI, PRAMEF12, CYP1A1, CYP1A2, SMIM21, HSPA1A, HSPA1L, CPSF4L,
CTAGE9, QNG1, CLRN3, DEFB107A, SLC9B1, LAYN, VNN2, VNN1, SPATA31A1, PRSS2, AQP4, BTNL2, KCNS2, ZDHHC11B, LYG1, TCTN1, KRT38, EFCAB6, EFCAB3, RABGGTA, CST4, CLDN34, KRTAP20-3, KRTAP20-4, IKBKG,
SYNM, ZFAND2B, DYDC2, EDN1, SLC13A2, TTLL11, OR10J1, ZNF707, RAB40A, ERICH6, RBMXL3, HAMP, RFPL1, ZNF57, MRGPRE, IGFBP3, CYP8B1, CLIC5, SOWAHA, SBDS, KRTAP24-1, LCN6, KRTAP19-1, KRTAP19-8, CALCRL,
OLR1, PLSCR5, AKR1B15, KCNK3, GNA15, CCL22, ACRV1, MYOD1, OR5T3, EBF1, ENDOV, REC8, VHLL, DUSP28, DUSP21, EDNRA, CABP7, ALAS2, EID2B, DCAF12L1, KRTAP21-3, PHOSPHO1, OR2T10, OR2T12, ZP2,
STK11IP, ACE, CYP46A1, HHIP, KRT15, PLA2G4A, PLA2G4E, RASGEF1C, ONECUT3, SPATA32, ZNF474, RAB39A, ZNF676, SLFN12L, WDR72, CD177, PDGFRA, XAGE1B, AGR3, IL1RAP, C9orf50, LPAR6, LPAR5, STMND1, ACKR4,
ACKR2, ACKR3, C5AR2, ERP27, PLGLB2, POU3F3, SP100, SCN3B, CARNS1, SLITRK6, USP17L1, POTED, ASIP, FUT9, MT1M, STARD9, MT1A, ETS1, PPFIBP2, HHIPL1, DEFB134, OR56B1, ANHX, LRRC74A, APOL3,
NOS2, CHAD, MXD3, TRPM8, TRPM4, TRPM1, TSKS, CFAP221, KCNH6, PLEKHH2, DMRTC1, TMEM45B, GPATCH11, MAGEA12, NNMT, LYZL2, ZNF316, SLCO1C1, TTC36, TGM2, TGM7, OR10G9, DNAJB7, PADI6, VPS37D,
PF4V1, ADAM20, ADAM28, ANXA1, NXF2, ANGPTL7, KCNK18, GPRC5A, KRT40, IL32, ERAP1, DNAH6, SOX30, KRTAP9-3, KRTAP9-7, CEACAM21, SETD1B, SCTR, OXER1, STOML3, FOXG1, TXK, TRMT10A, GGN, IL17D,
ASCL3, C5orf46, DEFB123, ICAM2, CTDSP1, IRX5, IRX6, VPREB3, MNX1, FILIP1, AMPD1, AREG, PRG2, PITX3, ZC2HC1B, AMIGO3, ADAMTS14, CD22, KRTAP13-4, RHOJ, IDNK, NPR3, HOXB2, NR2F1, ELL3,
TPH2, HRC, AMELX, EN1, TSHR, SCIN, KRTAP4-8, KRTAP12-3, PCDHGA12, OR5AS1, FGF8, FGF6, FGF5, ERAP2, DGKI, NPB, EMCN, KRTAP5-6, KRTAP5-1, KRTAP5-2, ANKRD44, DCLRE1A, FAM9B, SPAG8, SPAG1,
PNLDC1, DEFB105A, GRIFIN, DCHS1, TMEM132C, NWD1, OR56A5, C12orf42, GPAT2, SERTM1, HARBI1, RTP4, LVRN, DERL1, GMPPA, OIT3, TPPP, TPP1, MYL2, GJB7, SPACA1, CHRNB3, ETV2, TCEAL1, HMX3,
REM2, SPPL2C, HLA-DPA1, PRAMEF1, CLCN1, RNF133, LGALS7, MTURN, CHD5, TTC6, ADH6, ACOT12, B3GNT8, RHO, OXT, GNAZ, NCCRP1, PLEKHM2, TREML4, SLC44A4, C1R, HBZ, GPR101, LRRC66, WNT8B,
NPIPA5, COL15A1, LGR5, FERD3L, LRRIQ4, ADAT3, ZNF699, DLL4, OC90, SPDYE11, KIF25, CCDC33, GTPBP2, ZBTB34, DLX4, TTLL8, OR51L1, MOGAT2, ACTL7B, ARRDC3, TMEM217, SH3RF2, OR5AR1, TMEM79, TDRD7,
GNAT2, ZNF555, DEFB124, KIAA0319, PTGER2, OR13C4, BHLHE40, SLC2A12, GADL1, RGL4, TRPV6, THRSP, SPATA31A7, KRTAP4-12, ADGB, FAM221B, TNFAIP3, DEFB106A, OR13D1, RFPL3, RFPL2, LYZL6, ARSA, HCRTR2, MTERF3,
ALPK2, GIMAP1, FLI1, UQCRHL, CARTPT, LBP, RPE65, FABP2, OPRL1, TLX1, TLX3, OLFM3, ASB12, LRG1, SIGLEC6, LILRB5, SSMEM1, OLIG2, OLIG1, FAM156B, TBR1, CD300LB, ARHGAP36, SLC22A13, PAX5,
MBD3L2, OR6M1, KCNJ1, UCP1, MSS51, AADACL3, GJB4, TMEM174, CLSTN2, CCL4, CES5A, TMEM191C, GSTM1, GSTM2, GSTM3, GSTM5, CSH2, APLN, SLC25A41, SGPP2, OR10A5, SBNO2, TCHH, ERN2, RIMBP2,
RIMBP3, GRXCR2, SYNPO2L, KRT28, KRT25, PNMA5, NCF2, BLZF1, BHLHE22, BHLHE23, IRAK1, SERPINE3, SSTR1, TNNT3, HES7, ZNF469, ELMO3, OR5K4, OR5K2, TNNI2, SLC35G4, NDST4, GFRA3, ATG9A, ATG9B,
TSGA13, MUC2, ISM1, AKR1C2, PPP1R9B, POPDC1, BTK, CAMP, CYP2E1, DDIT4L, PRICKLE3, SLC16A14, SPINK2, CELF6, CELF3, SPATA31A3, PTX4, OR8A1, IKBKE, IGFL2, LRRTM2, SCN2A, KRTAP27-1, OR5C1, CST9L,
A4GALT, SIGLECL1, MAGEB16, SACK1G, SCG2, COLEC12, BNIPL, ADAMTS9, MAP3K7CL, CARD16, ALDH4A1, FGF20, CEMP1, TXLNB, NYAP2, EGFLAM, PDE6H, CYB5R2, CYB5R1, SRMS, DEFB103A, CT47B1, INHBB, INHBE, TSHB,
LY86, ADCYAP1R1, ZNF285, SLC6A18, TBC1D3K, FOXQ1, HRH4, TMPRSS11E, SIX1, LURAP1, CFHR3, CFHR5, SBK3, NDRG1, PIGO, AKAP6, CETN1, LTC4S, ACR, SYCP2, HBA2, FPR1, TAS2R39, KRTDAP, CPNE6,
CPNE5, PVRIG, ZDHHC19, ISM2, DDX43, ZNF177, HINT2, EFHB, RLBP1, IZUMO1, CD300LD, ACTL9, OR5H1, FAM170A, ACOT1, RBM34, FOXD2, CAPN11, REG4, ACHE, WSCD2, SVEP1, PTPRH, WDR31, WDR38,
C5orf58, CFAP99, VIP, CLDN2, MAGEB6, DAO, BBS5, PIK3CG, PRRG2, MAG, COL1A1, CTH, GAS1, SCN10A, SP140, KRTAP22-2, IDO2, HOXC9, DSCAML1, TMEM231, MSX1, HLA-DRA, HAPLN1, PRKCD, IL2,
IL3, OVOL3, TLR3, ADGRG1, CYP11A1, GZMA, OR6K6, SLC45A2, MIA, TIFA, SLC9A3, ARHGEF38, OAF, COG6, BARHL1, SEMA3B, C1QTNF1, C1QTNF7, CREB3L3, C6orf118, LSP1, PIWIL3, EXOC3L4, EXOC3L1, CCR4,
S100P, ZFP2, SBSN, CSN3, TACR2, SYCE1L, RGS21, NPIPB11, LRRC3C, PLD4, C2, C6, PGA4, SAMD15, SAMD10, FAM131C, OR2D2, PABPC1L2A, GDF9, GDF2, GDF6, WNT9B, ZNF688, OR2L13, PRG3,
WDR93, TINAG, HNF1B, CSF2, CNGA3, C4orf50, CSAG1, PRDM7, OSTN, KL, PARVG, GATA2, HNRNPCL1, HNRNPCL2, ATP4A, FAM228A, C1QA, ADORA2A, CYB5D1, KCND3, UGT2B7, MAGIX, OR52E6, OR52E4, OR52E2,
C11orf71, TSPAN2, TSPAN1, ZNF440, RASD2, XKR3, FCMR, DOK3, ARMC7, ARMC3, ACTL6B, CEP85, MYPN, TMEM196, SHROOM1, MYEOV, RDH8, NOSTRIN, SAG, ENKUR, ACSL6, IQCF1, NEURL3, APOBEC3H, FAM47A,
KLHDC7A, SLC1A4, LEAP2, SLC2A2, TBC1D3F, ATRIP, CEACAM7, PDC, FMO1, KRT81, OR9G4, FRG2C, POM121L2, HEYL, RHCG, HOXC10, KIR2DL1, KIR2DL4, RCVRN, MYH2, MYH1, CYP21A2, POMGNT2, CNEP1R1, MCHR2,
MCHR1, SAPCD1, ZAR1, OR10H5, ZNF728, PCDHGA9, ZNF76, SFTPA2, FAAH, MELTF, MMUT, H2BC1, STING1, GPAT3, CCDC9B, RADX, ODAD1, H3C1, LINS1, SHISAL1, MAB21L4, CFAP77, DNAAF8, CFAP119, PIERCE2,
SMIM29, INTS6L, ATOSA, MATCAP1, ERFE, UPK3BL1, SOFU1, DUSP29, RTL3, CFAP97D1, DEFB131B, H4C7, FNDC11, FAM236A, GSTT4, DNAAF6, UBE2L5, MEIOC, IHO1, CCDC192, H2AC16, NUDT4B, AKAIN1, OR52P1, TMEM238L,
H3-7, SPDYE12, GNG5B, CD8B2, INSYN1, ZNF593OS, LINC02798, C17orf113, CIMAP1D, DEFB109B, LINC02560, NR4A1AS, LRRC8C-DT, SPDYE8, CIMIP7, OPN1MW3, CFAP144, CIMIP4, DRC5, SPMIP1, SPMAP1, SCPPPQ1, KRABD3, LOC107986768, LOC124905976
